APTO-253_SW480
Homo sapiens, Harmonizome dataset Tahoe Therapeutics Tahoe 100M Perturbation Atlas

APTO-253 perturbation in SW480 cell line (Tahoe Therapeutics)

Set type: drug perturbation
Association: gene-drug perturbation associations by differential expression of gene following drug perturbation
Measurement: gene expression by RNA-seq

Increased expression (100):
NKD1, GAPDH, ITPR2, HSP90AA1, SYT1, TNS3, EEF2, ROBO2, WWOX, RPS6, LOC102724023, POTEF, ENO1, RPS19, RPS12, PCBP2, PTPN14, CENPF, RPS8, SNTB1, RPLP1, MAN1A1, EGR1, MT2A, RPS23,
HNRNPA1, RPL3, IMMP2L, RPL7, MYCBP2, RPL5, KTN1, YAP1, RPLP2, RPS2, DSPP, HSPD1, WNK1, EEF1A1, NCEH1, ARID1B, RPL21, TUBA1B, RAD51B, RPS17, YBX1, ADGRL2, ROBO1, ATP5F1B, TGFBR2,
PCM1, HSP90AB1, SOX4, ARL15, PLCB1, CBX3, RPL32, FOXP1, MAML2, RPL37, MACC1, SMC1A, MSN, BCAS3, CDK6, SERBP1, DNAJC5, MKI67, RPS4X, BMP5, NSMF, CEMIP2, SLC12A2, EIF4G2, EIF5,
GSPT1, RPL35A, STK38L, SFPQ, SRRM2, SET, RACK1, EXOC4, CD46, ZNRF3, RPL9, SEMA3A, RPL35, PNN, MCC, BPTF, RPS27, NOTUM, TXNIP, SMAD3, RPS29, RPL19, RPS20, LDHB, TMSB10

Decreased expression (100):
TPT1, AKAP12, HSPA5, HSP90B1, AHNAK, ANXA2, KDM3A, DCBLD2, KRT18, BIRC6, ESYT2, GOLGA4, PTPRN2, PDGFA, ANO1, PPFIBP1, FLNB, ITGA6, CDH13, ASPH, RBM39, TAF1D, CANX, NAV2, COG5,
OGA, SLC5A3, ANLN, OSBPL3, MORF4L2, H1-0, SDK1, MARCHF6, SLC25A36, SEC31A, RAB1A, P4HA1, ANKRD10, KRT8, ERRFI1, GLG1, ARHGAP32, DLG1, SDC4, FRMD5, USP34, INTS6, FUT8, NF1, PAN3,
ZMYM2, S100A10, IARS1, BACE2, CTNNA1, RPS24, TBC1D22A, ARID4B, ASAP2, DOCK9, TPM4, ZNF292, CEP95, NDRG1, SBF2, TMEM41B, ARFGEF2, KMT2C, RASA3, IER3, SENP5, AFDN, GFPT1, MRPS6, DDX17,
KRT19, COPB2, RAB6A, FNIP1, RASA2, MACF1, AP3B1, KMT2E, DDIT4, PTPRJ, ARL6IP1, MARK3, NTSR1, MYOF, FBXO11, FNDC3B, PLEC, BRWD3, SCD, STARD4, PIK3C2A, PPP2R5C, TMSB4X, HMGA1, FHIP1A
